# Imiquimod (maleate)_SW480

Organism: Homo sapiens
Source: Harmonizome dataset Tahoe Therapeutics Tahoe 100M Perturbation Atlas
Set type: drug perturbation
Association: gene-drug perturbation associations by differential expression of gene following drug perturbation
Measurement: gene expression by RNA-seq

Imiquimod (maleate) perturbation in SW480 cell line (Tahoe Therapeutics)

Increased expression (100):
- CDH13 (cadherin 13)
- NAV2 (neuron navigator 2)
- SDK1 (sidekick cell adhesion molecule 1)
- DCBLD2 (discoidin, CUB and LCCL domain containing 2)
- VCL (vinculin)
- AKAP12 (A-kinase anchoring protein 12)
- SLC5A3 (solute carrier family 5 member 3)
- INTS6 (integrator complex subunit 6)
- CCND1 (cyclin D1)
- ASPH (aspartate beta-hydroxylase)
- PTPRN2 (protein tyrosine phosphatase receptor type N2)
- FRMD5 (FERM domain containing 5)
- ANO1 (anoctamin 1)
- AGAP1 (ArfGAP with GTPase domain, ankyrin repeat and PH domain 1)
- FLNB (filamin B)
- ETNK1 (ethanolamine kinase 1)
- PTMA (prothymosin alpha)
- RAD51B (RAD51 paralog B)
- GMDS (GDP-mannose 4,6-dehydratase)
- MACF1 (microtubule actin crosslinking factor 1)
- BACE2 (beta-secretase 2)
- ROBO2 (roundabout guidance receptor 2)
- KRT18 (keratin 18)
- MAML2 (mastermind like transcriptional coactivator 2)
- EXOC4 (exocyst complex component 4)
- CDK6 (cyclin dependent kinase 6)
- FNIP1 (folliculin interacting protein 1)
- CUX1 (cut like homeobox 1)
- ERRFI1 (ERBB receptor feedback inhibitor 1)
- ZCCHC7 (zinc finger CCHC-type containing 7)
- ARHGAP32 (Rho GTPase activating protein 32)
- AHNAK (AHNAK nucleoprotein)
- PPFIBP1 (PPFIB scaffold protein 1)
- TRIO (trio Rho guanine nucleotide exchange factor)
- FNDC3B (fibronectin type III domain containing 3B)
- GBE1 (1,4-alpha-glucan branching enzyme 1)
- PPP6R3 (protein phosphatase 6 regulatory subunit 3)
- SKAP1 (src kinase associated phosphoprotein 1)
- CDKAL1 (CDKAL1 threonylcarbamoyladenosine tRNA methylthiotransferase)
- TNIK (TRAF2 and NCK interacting kinase)
- TBL1XR1 (TBL1X/Y related 1)
- FMNL2 (formin like 2)
- MED13 (mediator complex subunit 13)
- RCOR1 (REST corepressor 1)
- MRPS6 (mitochondrial ribosomal protein S6)
- CTBP2 (C-terminal binding protein 2)
- ITPRID2 (ITPR interacting domain containing 2)
- RABGEF1 (RAB guanine nucleotide exchange factor 1)
- HSPA8 (heat shock protein family A (Hsp70) member 8)
- HSD17B12 (hydroxysteroid 17-beta dehydrogenase 12)
- NPAS2 (neuronal PAS domain protein 2)
- IMMP2L (inner mitochondrial membrane peptidase subunit 2)
- VOPP1 (VOPP1 WW domain binding protein)
- LPP (LIM domain containing preferred translocation partner in lipoma)
- KRT8 (keratin 8)
- HERC4 (HECT and RLD domain containing E3 ubiquitin protein ligase 4)
- HNRNPU (heterogeneous nuclear ribonucleoprotein U)
- ATXN1 (ataxin 1)
- LRMDA (leucine rich melanocyte differentiation associated)
- KDM6A (lysine demethylase 6A)
- DOCK9 (dedicator of cytokinesis 9)
- ANLN (anillin, actin binding protein)
- TAS2R14 (taste 2 receptor member 14)
- SLMAP (sarcolemma associated protein)
- HDAC4 (histone deacetylase 4)
- SPTAN1 (spectrin alpha, non-erythrocytic 1)
- UBAP2 (ubiquitin associated protein 2)
- HSPH1 (heat shock protein family H (Hsp110) member 1)
- DST (dystonin)
- MYOF (myoferlin)
- GTF2IRD1 (GTF2I repeat domain containing 1)
- ADGRL2 (adhesion G protein-coupled receptor L2)
- RASA2 (RAS p21 protein activator 2)
- NR6A1 (nuclear receptor subfamily 6 group A member 1)
- ANKRD10 (ankyrin repeat domain 10)
- EEF1A1 (eukaryotic translation elongation factor 1 alpha 1)
- GNB1 (G protein subunit beta 1)
- USP34 (ubiquitin specific peptidase 34)
- WAC (WW domain containing adaptor with coiled-coil)
- BIRC6 (baculoviral IAP repeat containing 6)
- MGAT5 (alpha-1,6-mannosylglycoprotein 6-beta-N-acetylglucosaminyltransferase)
- PDLIM5 (PDZ and LIM domain 5)
- MKLN1 (muskelin 1)
- OSBPL10 (oxysterol binding protein like 10)
- SAMD4A (sterile alpha motif domain containing 4A)
- NFAT5 (nuclear factor of activated T cells 5)
- ANXA3 (annexin A3)
- CD44 (CD44 molecule (IN blood group))
- DYRK1A (dual specificity tyrosine phosphorylation regulated kinase 1A)
- PTPRJ (protein tyrosine phosphatase receptor type J)
- HSPA5 (heat shock protein family A (Hsp70) member 5)
- PPARG (peroxisome proliferator activated receptor gamma)
- CCNY (cyclin Y)
- SQSTM1 (sequestosome 1)
- CTNNA1 (catenin alpha 1)
- SMURF2 (SMAD specific E3 ubiquitin protein ligase 2)
- MYH9 (myosin heavy chain 9)
- LIMS1 (LIM zinc finger domain containing 1)
- ITGA6 (integrin subunit alpha 6)
- NUFIP2 (nuclear FMR1 interacting protein 2)

Decreased expression (100):
GAPDH, RPS6, TMSB10, RPL35A, RPLP1, MT2A, RPL23, RPS19, EGR1, PABPC1, RPLP2, EEF2, RPL12, RPL32, SERPINE1, ITPR2, RPS3, VIM, RPL11, RPS4X, EIF1, RPL5, SOX4, RPL19, RPL36,
RPS24, RPL7, SLC25A5, RPL18, RPLP0, RPS13, RPS23, RPL26, RPS12, EZR, RPL8, SMC4, LOC112694756, RPL34, RPL9, RPS8, RACK1, RPS11, RPL37, RPL28, RPS20, RPL36A, PGK1, NKD1, ACTN4,
MT1X, RPL13A, MYL12B, TPI1, RPL27A, DUSP6, MAN1A1, PFN1, RPS21, FOXP1, TOP2A, RPL35, ACTG1, HMGA1, HSPD1, RPS29, RPS14, RPS5, SEC61G, EMP1, SLC38A1, GARS1, HSP90B1, KHDRBS1, TXNIP,
POLR2A, ASNS, EIF2S2, PCLO, YBX3, PCBP2, RPS16, CBX3, CENPF, JUN, RPL7A, CEMIP2, AKAP9, EEF1G, NACA, GNAS, RPL30, NIPBL, RPS15, LOC102724023, SPRED2, SYT1, CALM1, NAP1L1, PRRC2C
